ASCL2
Homo sapiens, Harmonizome dataset CM4AI KOLF21J CRISPRi Gene Perturbation Atlas

achaete-scute family bHLH transcription factor 2. This gene is a member of the basic helix-loop-helix (BHLH) family of transcription factors. It activates transcription by binding to the E box (5'-CANNTG-3'). Dimerization with other BHLH proteins is required for efficient DNA binding. Involved in the determination of the neuronal precursors in the peripheral nervous system and the central nervous system. [provided by RefSeq, Jul 2008] (NCBI Entrez Gene Database, 430)

Set type: gene perturbation
Association: gene-gene perturbation associations by differential expression of gene A following perturbation of gene B
Measurement: gene expression by RNA-seq

Increased expression (245):
CACNA1S, CLEC12B, TIFAB, ENAM, TREM1, CDH5, CHRND, ZSCAN5B, SIGLECL1, MAGEA2, UGT1A1, LILRA6, LILRA4, CD5, OLAH, IL31RA, ZSWIM2, C4orf17, TUBA3D, CFAP99, IFIT2, DNMT3L, P2RY2, NDRG1, PDYN,
PCDHB7, SLC35G6, SLC23A3, HCRTR2, REN, POSTN, GLRA3, SYCE3, SOWAHB, S100A1, SLC37A2, CORO6, SSTR2, OLIG2, GFAP, HGF, SSTR1, OSGIN1, UNC13C, AZGP1, GSTM5, GJB1, PAX5, FAM90A1, VGLL2,
JCHAIN, SPMIP7, TMOD4, PTH1R, RAG1, UNC93A, TRAPPC3L, GPR33, PNLIPRP1, TRPC7, TCERG1L, OR2T8, NECTIN4, MISP3, CCDC9B, OOSP4B, CTXND1, OR52P1, SERTM2, EZHIP, PEAK3, CPHXL, H2BC3, RTL5, TBXT,
KRT80, SPRR2E, FMO2, TARM1, OOSP1, OPN5, OR10K2, SPATA31G1, CCR4, CCR3, FAM186A, SLC9A2, TLR5, HAL, DLK1, DLK2, PKD2L1, FOXN4, CEACAM8, APOBEC3H, LMNTD1, CYLC1, TMEM40, GC, GATA4,
LTB, SIM2, TMEM156, FAM25G, CSF3R, PGR, PENK, ECM1, OR13A1, KRT15, TP63, DDX4, AMER3, KRT16, THEM5, MYADML2, FOXP3, EPN3, TRPM5, TRPM8, RHAG, MST1, TPTE2, NTN5, F2RL3,
AKNAD1, MAMLD1, MAB21L3, KLK12, ENTPD3, DRD5, C2CD4B, IL19, LAIR1, IGF2, ALAS2, LCT, CST1, C8G, S100A14, C11orf97, CLRN1, KRT222, PCDHGA2, HTR4, CLEC18B, OR14A2, SCN3A, LAMB4, OR1G1,
OR6B3, AGXT, GOLGA8O, WNT2, DBH, NPC1L1, NWD2, IL18R1, ITIH6, FAM181B, TEX36, SPDEF, SLX1A, GREM1, LANCL3, SPAG8, MEIS1, ICAM4, PNLDC1, CD3D, HMX3, EGFLAM, PTGER3, KCND1, MXRA8,
H2BC13, MAST2, VPS39, ZAN, ABHD8, SOD2, METTL14, ANKDD1B, TGM1, CEP70, ZNF358, TEDC1, UPK3B, SPDYE17, CSF1, ARFRP1, SKIC8, PPP6R3, DGCR8, TFCP2L1, CHMP4B, CBL, SEC63, RBM10, POLR3E,
SPATA6L, PNMA2, SPTY2D1, CBARP, C11orf24, ILRUN, INPP5B, EVPLL, CLDN23, SCN10A, AGFG2, NEU4, DOP1B, HADHB, PHOSPHO1, LSG1, ID1, RAB8A, PSMD3, SERGEF, GFOD2, ZNF106, SNX30, AOC3, PARK7,
C6orf52, RAP2B, ESYT1, PNMA3, PARPBP, ABI1, DNAJA2, FAM222B, CAMKK2, ZNF146, FAM193A, CDS2, FAM89A, KANK1, DNMBP, S1PR3, ROMO1, PNMA8A, ANKEF1, BEND6

Decreased expression (112):
DIO1, KCNJ4, TMEM171, TM4SF1, LOX, ABCA13, AKAP3, USH1G, TBX22, NTRK2, HSD3B7, NFAM1, BTBD19, EBI3, NRSN1, IDUA, ADAT3, CHTF8, NFE2, LYNX1, C2CD2L, IZUMO1, PRB3, KLK4, TRIM68,
CBLN3, CATSPER4, EXOC3L1, EXD1, MEIS2, SAMD15, LMNTD2, VN1R1, MUC19, LMOD3, MR1, NLRC3, TNR, TMIE, VIT, NUTM2A, MAP3K19, CD53, ENTPD2, SBK2, DOC2A, TEX261, USO1, WDFY1, CR2,
ARHGAP39, AKAP6, DNAJB7, TRPC6, FOXH1, HLA-DQB1, CIMAP2, RET, ZFAND6, SAMD1, U2AF1, DHX29, P4HB, CCNQ, KCNJ12, IRF9, GAS2L1, LPIN3, PRDX1, KDM5A, CHRM2, CORIN, MYCBPAP, HSPB2, S1PR1,
ANO3, SAMD14, FAM32A, DCLK2, CX3CL1, IMPA1, RAB3IP, NALF2, XNDC1N, METTL17, SOHLH2, SEMA4C, H4C9, OR6A2, TMEM106C, ZNF212, BIRC2, CDCA7, SRGAP1, GAS6, LRIF1, BDNF, UVSSA, GM2A, KLF13,
WASHC1, MDH1B, MAGED1, CLPTM1L, RNF185, ZNF362, ADCY1, EVA1B, KTI12, IDNK, PPP1R37, LRP12
